17beta-estradiol_mouse_thymus_GSE2889_ligand:154
Mus musculus, Enrichr library Ligand Perturbations from GEO

Study: GSE2889
Set type: genes differentially expressed after treatment with a ligand
Resource: http://www.ncbi.nlm.nih.gov/geo/

Up-regulated or higher (163):
1200015M12Rik 1200016E24RIK 2700079J08Rik 3930401B19Rik Acadvl Actb Apobec3 B2m BC094435 C1qa C1qc C3 Cbr2 Ccl25 Ccl8 Cd74 Cfd Cmip Cox8b Crip3 Cstb Ctdsp1 Ctsl Cxcl12 D17H6S56E-5
Dtx3 E430024C06RIK Eef1a1 Eef1g Eef2 Eif3b Eif5a Enpep Epcam Erdr1x Ero1a Fabp4 Fabp5 Fasn Fau Fcgbp Fkbp5 Fth1 Ftl2-ps Gas6 Rps18-ps6 Gm10335 Gm16374 Ubb-ps Gm3579
GM3601 Gm4076 Gm5805 Gm8225 Grn H19 H2-Aa H2-Ab1 H2-D1 H2-K1 H2-Q7 Hadhb Hba-a2 Hbb-b1 Hectd1 H2ac23 Hmga1b Ifitm3 Ifngr1 Igkv6-23 Igkv8-30 Iqgap1 Isg20 Itgb7 Jchain
Krt18 Laptm4a Lck Lgals3 Lifr Limd2 LOC100044627 LOC100503721 LOC100504949 LOC665506 Lpl Man1a Man2a1 Mt2 Ngp Npc2 Npepl1 Ear2 Pax1 Pfn1 Gpi1 Plac8 Pltp Polr2a Ppia
Prss16 Psap Psmb9 Ptma Rack1 Rcsd1 Rere Retnla Rhob Rpl10 Rpl10a Rpl17-ps10 Rpl23 Rpl23a Rpl28 Rpl3 Rpl31-ps12 Rpl31-ps17 Rpl4 Rpl41 Rpl5 Rpl6 Rpl7a Rplp2 Rps11
Rps14 Rps16-ps2 Rps17 Rps2 Rps26 Rps28 Rps29 Rps3 Rps3a1 Rps4x Rps5 Rps6-ps4 Rpsa S100a8 Scd1 Selenop Serinc3 Slc38a1 Sprr2a1 Sprr2a2 Tbata Tcf7 Tcl1b3 Trgv1 Trgv3
Trgv4 Thrsp Tma7 Tmbim6 Tmsb4x Tpt1 Trpc4ap Tuba1b Txnip Uba52 Ucp1 Vcam1 Zfp36l2

Down-regulated or lower (437):
Arln, Atp5mj, Trir, Stk26, Selenoh, Pclaf, Ablim1, Abracl, Actg1, Actl6a, Actr3, Ahsa1, AI504432, Akirin1, Akr1b1, Ankrd44, Anp32b, Anp32e, Ap3s1, Arl6ip1, Arpc3, Atad2b, Atl2, Atp5f1e, Atp5me,
Atp5mf, Atp5mk, Atp5pd, Atp5pf, Atp6v0c, Atp6v1f, Banf1, Bcl11b, Brk1, Btg1, Bud31, Bzw1, Cacybp, Calm2, Capza1, Cbfb, Cbx4, Ccna2, Ccnb2, Ccnd3, Ccng2, Ccr9, Cct2, Cct5, Cct6a,
Cd24a, Cd52, Cd8a, Cd8b1, Cdc20, Cdc42, Cdc6, Cdca7, Cdk1, Cdk2, Cdk2ap1, Cenpa, Cep20, Cggbp1, Chchd1, Chchd2, Chic2, Chmp5, Chordc1, Chtop, Ciao2b, Cks1b, Cks2, Clic1, Clk1,
Clns1a, Clptm1l, Clta, Cmpk1, Cnn2, Cnot6, Cnot8, Copa, Cops3, Coro1a, Cox4i1, Cox6a1, Cox6b1, Cox6c, Cox7a2, Cpne1, Csnk2b, Ctbp1, Cyb5a, Dck, Ddx54, Dek, Depdc1a, Dgkz, Dhx15,
Dmac1, Dnaja1, Dnajb1, Dnajc15, Dnajc8, Dock2, Dpy30, Dtymk, Dut, Dynll1, Dynlt1a, E2f8, Edem1, Edf1, Eef1e1, Egr1, Eif1, Eif1b, Eif3d, Eif3e, Eif3f, Eif3i, Eif4a1, Eif4a2, Eif4h,
Elavl1, Elob, Emg1, Endou, Erh, Ets2, Ezh2, Fbl, Fdps, Fen1, Fkbp1a, Fh1, Gabarapl2, Gapdh, Gimap6, Sap18b, Gm10221, Gm10269, Gm11847, Gm12191, Taf9-ps, Gm12481, H3f5, Rpl37rt, GM20253,
Gm5526, Gm6402, Gm6788, Gmnn, Gnb2, Gpbp1, Gpx1, H2ax, H2az1, H2az2, H3f3a, H3f3b, Hat1, Hdac1, Higd2a, Hint1, Hmgb1, Hmgcs1, Hmgn1, Hmgn2-ps1, Hmox2, Hnrnpa3, Hnrnpd, Hnrnpf, Hnrnpll,
Hnrnpm, Hsp90aa1, Hsp90ab1, Hspa8, Hspd1, Hspe1, Hsph1, Idi1, Immp1l, Impdh2, Ints11, Itgb2, Itk, Itm2a, Jpt1, Kpna2, Lamtor5, Lbr, Ldhb, Lgals1, Llgl1, Lrrc42, Lsm3, Lsm8, Ltb,
Mad2l1, Magoh, Manf, Mat2a, Matr3, Mcm2, Mcm4, Mcm7, Mcts1, Mdh2, Med30, Mia2, Mki67, Mob4, Mrfap1, Mrpl18, Mrpl20, Mrpl22, Mrpl24, Mrpl30, Mrpl32, Mrps14, Mrto4, Msh6, Myl12a,
Myl6, Nabp1, Naca, Ncapd2, Ncaph, Ndufa1, Ndufa3, Ndufa8, Ndufb11, Ndufb4, Ndufb5, Ndufb7, Ndufc1, Ndufc2, Nedd8, Ngdn, Nme1, Nop10, Nptn, Nsfl1c, Nudt21, Nudt5, Nup107, Nup153, Nutf2,
Oaz1-ps, Ociad1, Oga, Oser1, Ostc, Paip2, Pam16, Pank3, Pbdc1, Pbk, Pbrm1, Pcbp1, Pcna, Pdcd10, Pdcd6, Pebp1, Peli1, Pfdn6, Phf5a, Phpt1, Plgrkt, Polr1d, Polr1h, Polr2i, Polr2k,
Pomp, Ppid, Ppp1ca, Ppp1cc, Ppp1r8, Ppp2ca, Ppp4c, Pptc7, Prc1, Prdx2, Prkar1a, Psenen, Psma2, Psma3, Psma6, Psma7, Psmb6, Psmc2, Psmc3, Rac2, Rad21, Rag2, Ran, Rap1a, Rap1b,
Rbbp7, Rbm17, Rbm3, Rbmxl1, Rgcc, Rgs14, Rhoa, Rmnd5a, Rnaset2a, Rnf145, Rpa1, Rpa3, Rpl12, Rpl13, Rpl13a, Rpl14-ps1, Rpl17-ps9, Rpl18, Rpl21, Rpl22, Rpl27, Rpl27a, Rpl35, Rpl35a, Rpl36,
Rpl36a, Rpl36al, Rplp0, Rps10, Rps12, Rps13, Rps15a, Rps21, Rps25, Rps27a, Rps27l, Rps7, Rps8, Rps9, Rrm1, Rrm2, Rsrp1, Sacm1l, Sar1b, Saraf, Sash3, Scd2, Sec11c, Selenof, Selenok,
Selenot, Sem1, Septin7, Serf2, Serp1, Sf3b3, Sft2d1, Sh3bgrl3, Sit1, Skp1, Sla, Slbp, Slc16a1, Slc38a2, Smarcd2, Smc2, Smc4, Smu1, Snhg8, Snrnp27, Snrpa, Snrpc, Snrpd1, Snrpd2, Snrpe,
Snrpg, Snu13, Snx17, Spcs1, Spcs2, Sqle, Srp14, Srrt, Srsf1, Srsf11, Srsf2, Srsf3, Srsf7, Ssbp2, Stag2, Stard3, Stip1, Stk17b, Stk38, Sub1, Sumo2, Swi5, Taf9, Taldo1, Tcf12,
Tfam, Tfdp1, Timm23, Tipin, Tmco1, Tnfaip8, Tnk2, Tomm20, Tomm5, Top1, Top2a, Topbp1, Tpm4, Tcra, Tra2b, Trat1, Trav9d-3, Trim28, Trim59, Trp53inp1, Tuba1a, Txn1, U2af2, Uba2, Ubald2,
Ube2a, Ube2c, Ube2e1, Uqcrc2, Uqcrfs1, Uqcrh, Usp1, Vbp1, Vdac2, Xlr4c, Zfp422, Zranb2
